Organism: Homo sapiens
Source: Enrichr library Sciplex Drug Perturbation Signatures 2025
Set type: genes differentially expressed after treatment with a drug or compound
Resource: https://jaspar.elixir.no/

Up-regulated or higher (498):
SEMA4B, EIF4G2, CEP83, KTN1, LRBA, PTPN21, COP1, ZMIZ1, MYCBP2, GOLGA3, STC2, MALRD1, RPLP0, RABGAP1L, GALC, JUN, HRNR, UBA6, HELZ, PALS1, BMP2K, CA12, NSD2, NR3C1, BCKDHB,
BCL2L1, CD63, EDEM3, RBL1, STK38, KDM4C, SYNGR2, SOCS4, SPINT2, AGPAT3, TRERF1, TMEM64, TSPAN12, PTEN, NPAS3, PTPN13, CCND1, MGRN1, MUC16, TMEM267, PAWR, PROC, KDM5B, RPLP1, ARHGEF3,
FXYD3, ACTN4, SLC9A7, CAPN8, RPS18, ZMYM2, FN1, ARSD, AGAP1, DDAH1, SMAD3, ARHGAP32, ACTN1, FANCC, RAB31, PPP1R15B, RNASE12, THBS1, TMBIM6, TBC1D12, ARLN, TMEM54, UBXN4, EPHA4, VPS13A,
TUFT1, RPL30, CTBP2, TPM4, NUBPL, GFRA1, MYH9, ZNF562, AMZ1, ANP32B, PRKAR2A, NCOA7, TOM1L2, DSPP, SERINC5, SCARB1, GTF2I, NR4A3, CST3, AHNAK, SHANK2, RO60, ARMC9, PRSS23, APBB2,
GNB1, PBX1, TMSB10, MTMR4, CEP95, RBM47, TFF1, TMEM245, MGAT4A, EPB41L5, P4HA1, ABCC3, BTBD9, ANXA2, WEE1, ATP13A3, SLC12A9, KIF14, HIVEP3, PPFIA1, KRT19, FAM120A, LPP, KMT5B, EEF2,
RPS16, TXNRD1, MACC1, UBE2H, YWHAQ, GOLM2, FOXO1, EPC1, HACD3, MRPL3, THSD4, SLC25A21, PLCB1, ST8SIA4, METRN, ANXA3, COL5A1, CDK6, BRWD1, SMYD2, CDC42BPA, ULK1, CIZ1, RPS17, SPNS1,
SEPTIN9, SGMS1, WHRN, YWHAZ, TAC4, THADA, NSMCE2, SGCG, GATAD1, QKI, SMARCC2, FOXRED2, TMEM192, MARK3, CMBL, ADIPOR2, PKP4, GRAMD1A, ZHX2, OGA, PTPRF, TLE5, COA1, BRCA2, ANKRD28,
FOXP1, RHPN2, UNC45A, LRP1B, ATL2, EEF1A1, PAPSS1, CUL4B, DARS2, TFF3, ZNF292, FUT8, DENND4A, B4GALT1, ETFA, VPS53, EHMT1, PLXDC2, NALF1, EVL, CYP24A1, UBL3, INTS10, ZNF638, TMEM65,
USP6NL, POLA1, RPL29, GNPDA1, ACYP2, HNRNPC, RAB11FIP1, ZDHHC20, RERE, ITPKC, APOD, RPS12, ERBIN, DCDC2, POLR3A, TYK2, ARF4, ARHGAP26, CALR, CALU, IL13RA1, PTPRE, SEPTIN6, PAN3, DNMBP,
TPM1, CTCF, RPL10A, RPL28, ATP9A, CLASP2, TBCE, ARID2, DPH6, AOPEP, UGDH, DAAM1, EMP2, PKM, KRT10, PIP5K1A, PRRC2C, ZFP36L2, NEDD9, DENND1A, REV3L, VEZT, ETF1, NOP53, HPCAL1,
RLF, EEIG2, TOB1, FOXA1, RPS11, RAPGEF5, IWS1, SH3D19, COL12A1, IQCB1, RPL7, CTNND1, KRTAP11-1, RNF168, ESR1, TMEM178B, RAPGEF2, SEL1L, RALGAPA1, CTSL, PNPLA8, CORO1B, PCSK6, ACVR2A, TGFB1,
RPS27A, SLC26A2, INPP4B, PABPC1, SUMF1, SACK1B, TMEM131, LDHA, TIMP1, DIP2B, CHD4, UGCG, CLU, GOLGB1, OSBPL10, SUPT3H, OCIAD1, GAPDH, TCAF1, DOCK5, FAM174B, LRRC58, MLXIP, LOC112694756, MIDEAS,
NCKAP5, SRFBP1, HIPK3, PTPRG, BPNT2, KIAA1217, VCL, BAZ1A, ARHGEF12, ST8SIA6, DENND5A, PLXNA4, LOC102724023, ITGB4, RBBP6, NEBL, PDIA4, LAPTM4B, PDS5A, HSP90B1, LARGE1, PPP2R3A, MAPK14, PATJ, RXRA,
EXOC4, NRIP1, FOS, DPYD, DLG1, SLC25A26, PTPN12, ERC2, SNX6, DICER1, TET2, RPL11, GPC6, RAB5A, RALGAPA2, ATXN10, PSMA5, GPBP1, POLR2A, BTBD7, VASP, NOCT, STRN3, EGR1, AREG,
TMED10, SLC35D4, N4BP2L2, ATP2B1, CYRIB, RPL5, DDX5, PARD6B, MRRF, STX12, DMXL2, AFG2A, SERPINA3, SPTSSB, SLC39A6, KMT2E, DEGS2, SMC6, ITGB1, TNFRSF21, SMPD4, LASP1, LARP4B, POFUT3, PLXNB2,
DSTN, SNTB2, MAPK10, SNX29, ADAR, PIGG, BIRC6, KDM3A, KIAA0825, ATP2A3, NR4A1, FLNB, MGA, XXYLT1, NVL, BRWD3, ERGIC3, SETX, TANC2, KCNK15, EEIG1, RMND1, TMED8, PGR, KCTD3,
LRPAP1, PPP6C, ATXN7L1, ATXN7, ENTREP1, SLC1A5, HS3ST3A1, BNIP3, UPK2, TGFB2, RANBP2, PTPRA, TPD52L1, LAMP1, TXLNA, CLDN7, SLC6A14, PAFAH1B1, ZNF217, PPP1R14B, HACL2, DST, IDE, BABAM2, MAP4K3,
CADM1, PPP1CA, ELP2, COL18A1, RPL12, KNTC1, ENOSF1, HIF1A, RPS5, TRAPPC9, RPL37A, TMEM165, MACROD2, MYADM, TMBIM4, RDX, FMN1, ELAPOR1, ARIH1, FAM133B, KLHL36, CTSA, NUP107, ROCK1, BCAS1,
HLA-E, CAMK1D, PLOD2, SLC38A1, POU2F1, ACSL3, MSH3, BAZ2A, ZMYND8, PSPC1, LNPEP, VMP1, RPS3, NRAS, ZFAND6, GULP1, LRP10, RPL18, CRIM1, SVIL, CBFA2T2, SMIM14, PTPRK, JMJD8, GPRC5A,
CD151, CUL3, KAZN, IER2, SCAF11, DSCAM, GNB2, RPS6KA3, PARD3, MYOF, SYTL2, HECTD1, HERC1, CPA6, ZNF407, REEP5, LARP1, KIDINS220, SFXN1, CCDC6, AK4, NOVA1, KDM2A

Down-regulated or lower (499):
ABL1, ACAP2, ACTG1, ADAT1, ADCY9, ADD1, ADGRV1, ADNP, AGO2, AGR2, AHCYL2, AK1, AKAP13, AKAP8L, AKAP9, ALCAM, ALDH3A2, ANAPC1, ANKFY1, ANKLE2, ANKRD11, ANKS1B, ANLN, ANO10, AP2B1,
APLP2, APPBP2, ARCN1, ARID1B, ARID4A, ARID4B, ASCC3, ASH1L, ASPM, ATAD2, ATP5F1A, ATP5F1B, ATP5MC2, ATP8B1, BAG3, BANP, BAZ1B, BCAS3, BCAS4, BMP7, BPTF, BRCA1, BRIP1, BRMS1L, BSG,
CACNG4, CADPS2, CAMK2D, CAMKMT, CAPZB, CASP8AP2, CCNF, CCNT1, CCSER1, CCT3, CD58, CDC42SE2, CDCA5, CDH18, CDV3, CDYL, CELSR1, CELSR2, CEMIP2, CENPF, CENPP, CERT1, CHD6, CHD7, CHD8,
CHFR, CLASP1, CLEC16A, CLOCK, CLSPN, CLTC, CNOT8, COBLL1, COPB2, COPE, COQ10B, COX6C, CREB1, CREB3L2, CREBBP, CRK, CRKL, CSDE1, CTPS2, CUX1, CXXC5, DCAF10, DCAF6, DCAF7, DCP2,
DDX6, DENR, DHCR7, DHRS7B, DHX30, DIAPH2, DIDO1, DIP2C, DLG5, DNASE1, DPP8, DPP9, DROSHA, DTNA, DTNB, DTNBP1, DYNC1H1, DYNC1LI2, DYNC2I2, ECI1, ECPAS, EEF1A2, EEF2K, EEFSEC, EIF2AK1,
EIF2AK2, EIF2S1, EIF3I, EIF4G3, EIF5, EIF5AL1, ELOB, ELOF1, ENAH, ERBB4, ERI3, ERN1, FAM168B, FANCA, FANCD2, FANCI, FBP1, FBXL17, FBXL5, FBXO11, FBXW7, FCHSD2, FKBP15, FKTN, FLOT1,
FNBP1, FOXC1, FOXK2, FOXN2, FOXO3, FRYL, GATA3, GATAD2A, GCLC, GDI2, GDNF, GFPT1, GLB1, GNA12, GNAQ, GNAS, GNGT1, GOLGA4, GON4L, GPR137C, GREB1L, GRHL2, GSE1, GSPT1, GTF3C1,
GTF3C2, H3-3B, HACD2, HDAC8, HDLBP, HECTD4, HIP1, HIPK1, HM13, HMCN1, HMGB1, HOMER2, HSP90AA1, HSP90AB1, HSPA9, HSPB1, IFI27, IFI6, IFITM3, IGF1R, ING5, INO80, INVS, IPO9, IRS1,
ISG15, IVD, JARID2, KCMF1, KDM3B, KHDC1, KIF18B, KIF5B, KLHDC10, KMT2A, KPNA3, KRT18, KRT8, LATS2, LCORL, LGALS3BP, LIN52, LIN9, LLGL2, LMAN2, LMBR1, LMNA, LONRF2, LRCH1, LRIG1,
LYPLA1, MACROD1, MAP3K20, MAP3K3, MAP3K5, MAP7, MAPK1IP1L, MAPK3, MARCHF1, MAST2, MAVS, MAZ, MBD4, MCM3, MCM4, MCU, MDN1, MECOM, MECP2, MED12L, MED13, MEF2A, METTL16, METTL8, MKI67,
MLYCD, MMS22L, MPP2, MRFAP1, MRPS25, MTCL2, MTDH, MTMR12, MUSK, MYO10, MYO5A, MYO9A, N4BP2, NCOA3, NELFCD, NHERF1, NHSL1, NIBAN2, NINL, NMD3, NPLOC4, NPNT, NQO1, NR2F2, NR6A1,
NRCAM, NRG3, NSD1, NT5C2, NUCKS1, NUDCD1, NUDCD3, NUMB, NUP153, OLA1, P4HB, PACS1, PAK4, PAPOLA, PATZ1, PCDH7, PCLO, PCNT, PDE7A, PEBP1, PI4KA, PICALM, PITPNB, PKIB, PKN2,
PKNOX1, PLCG1, PLEKHA5, PLEKHA7, PMEPA1, POLK, POLR2I, POLR2L, POLR3C, POTEF, PPA2, PPDPF, PPIB, PPIG, PPP2R5E, PRDX5, PRELID1, PRIM2, PRKCA, PRKCE, PRKCI, PRLR, PRPF40A, PRPF6, PRPF8,
PRR11, PRRC2B, PSMB1, PSMC5, PSMF1, PTBP3, PUM1, RAB22A, RAB3GAP2, RAB7A, RAD21, RALGPS1, RALY, RAPGEF1, RARS1, RASAL2, RBM4, RBM6, RBMX, RC3H1, RCC2, RCL1, RCOR1, RFWD3, RGS6,
RHEB, RHOBTB3, RNASE3, RNASEK, RNF216, RNF38, RPL19, RPL3, RPL32, RPL37, RPL39, RPS14, RPS6, RPTOR, RSF1, RSRC1, RTF1, RTN3, RTN4RL1, RYBP, RYK, SAMD1, SCAI, SCD, SEC24C,
SEMA3C, SENP6, SERPINA2, SETD2, SFXN5, SHROOM2, SKA2, SLC25A2, SLF2, SMARCA5, SMYD3, SNRPD2, SNX24, SNX5, SOX4, SPATS2L, SPC24, SPIDR, SPOPL, SREBF2, SRPK1, SRRM1, SRSF10, SRSF4, SSH2,
STARD10, STARD13, STAT5B, STMN1, STRBP, STX16, STX6, STX8, SUCO, SULF2, SUPT16H, SUZ12, SYAP1, SYTL4, TACC3, TAF3, TAPBP, TBC1D9, TBCA, TBL1X, TBX2, TCERG1, TCF7L2, TCOF1, TEAD1,
THOC2, THRB, TIAL1, TMCC1, TMEM135, TMOD3, TMSB4X, TMTC2, TNK2, TNRC18, TOGARAM1, TOMM40, TP53, TPRN, TPT1, TPX2, TRAP1, TRIM33, TRIM44, TRIP12, TRIR, TRPM7, TRPS1, TTC6, TTLL10,
TUBA1B, TUBB, TUBB4B, TUFM, TULP4, UBA3, UBA52, UBC, UBE2D2, UBE2M, UBR5, UBTF, UIMC1, URI1, UROS, USF3, USP32, USP53, USP9X, UTP14A, VAPB, VCP, VHL, VOPP1, VPS13B,
VTI1A, WAPL, WARS1, WDFY2, WDR44, WDR73, WIPF2, WWOX, XPR1, XRCC6, XRN1, YLPM1, YWHAE, ZBTB2, ZC3H13, ZER1, ZFAND3, ZFHX3, ZNF33A, ZNF609, ZNF652, ZNF821, ZNFX1, ZSWIM5

Gene list: MCF7 IOX2 10UM 24H
